Organism: Homo sapiens
Source: Harmonizome dataset CM4AI KOLF21J CRISPRi Gene Perturbation Atlas
Set type: gene perturbation
Association: gene-gene perturbation associations by differential expression of gene A following perturbation of gene B
Measurement: gene expression by RNA-seq

Increased expression (227):
TNFRSF13B, DSG3, PLCH2, SULT1A4, SIGLEC9, TUBB8, GPR22, GIMAP4, POSTN, PTGER3, WT1, CCL5, SYNPO2L, SLC6A7, NXPH4, CRB1, PDIA2, OR1A1, PRODH2, TNNI1, CILP, TM4SF1, MISP, HBM, RBP3,
AMIGO3, PITX3, TMEM52B, NEUROD4, CACNG3, ASCL1, OR14A2, IL17B, RBP4, FGF7, TLDC2, NAA11, CRYGA, LBX2, DIO3, GRP, GAD1, GRIFIN, EPHB3, NR4A3, ADAM29, SPMIP9, RHCG, DUSP8, OR2T8,
KRT86, KRT81, GSG1L, C20orf202, SLC2A2, SPMIP10, MYH4, RIPK4, CD300LF, PRR20G, REELD1, GNG5B, CCDC197, ACOD1, PLAAT4, TMEM275, SLC7A13, C3AR1, KL, HNF1B, LTBP2, NKX2-6, SLC35D3, RAET1G, ACR,
P2RY6, TAS2R5, WEE2, ELF5, DSG1, THPO, GDF10, DLK2, SOAT2, ASZ1, FGFBP2, PGA4, ALG10B, CCR7, SH3TC1, MYH13, SOX3, AMDHD1, GOLGA6B, GAB4, POU2AF1, PCDHGA4, ZNF132, KCNK9, MYF6,
GFI1B, PCDHGA7, P2RX2, KLK15, PRDM9, CABP7, CDRT15L2, HLA-DQA1, EFCAB3, MAB21L2, WFDC8, GML, ADAM7, IGFALS, NPFFR1, RNASE11, KLF2, UGT2B15, CPA3, CDH10, SMIM23, AQP8, THTPA, SERPINB10, PRR35,
SPEF1, HS3ST6, CHRM1, NYX, CLCA1, CLCA4, TICAM1, KCNA2, CPN2, CIB4, ADAM12, GOLGA8J, PDE10A, ITGAD, ITGA8, AQP10, HEPN1, RBM24, CALML5, ECM1, HTR1B, PLA2G4E, TMIGD3, CRHBP, CTSE,
CARNS1, OR4D5, CD28, ALDH3A1, CIDEA, TNFRSF10D, CDKL4, CD48, DLG5, COL23A1, CC2D2B, SRL, CEP89, MYEOV, ACTR3C, RASSF2, PLOD2, TPST1, CCDC169, PHF20, ATPAF1, KCNJ14, KIF18B, SPIN2A, C10orf67,
ALPK2, UBALD1, RBMS1, CATIP, BORCS8, APOB, PRKCB, CCN3, GPR146, CCDC38, COTL1, TTBK1, TEX11, KPNA7, AKR1D1, ICAM1, NR1H2, SALL3, ABCG8, SLK, SHISAL2B, ATP6V1B2, UXT, OTULIN, VPS36,
GRB7, EXOSC8, TFG, SLC2A12, GABARAP, KLHDC4, ZNF782, ATP5MC3, MED27, CSDE1, SDCCAG8, CLDN7, KLC2, RECQL5, SGSM3, CHST12, CTDSP1, ZNF644, XRCC4, TPI1, ZIC1, TMCO6, WDR82, PNMA8A, UPRT,
PLEKHG5, KIAA0930

Decreased expression (116):
- UNC13C (unc-13 homolog C)
- SPINT4 (serine peptidase inhibitor, Kunitz type 4)
- DNAH8 (dynein axonemal heavy chain 8)
- SAMD15 (sterile alpha motif domain containing 15)
- ZAR1L (zygote arrest 1 like)
- CD8A (CD8 subunit alpha)
- PRDM7 (PR/SET domain 7)
- ANKRD62 (ankyrin repeat domain 62)
- ZMYND15 (zinc finger MYND-type containing 15)
- PCDHGB5 (protocadherin gamma subfamily B, 5)
- DOK7 (docking protein 7)
- KRTAP13-4 (keratin associated protein 13-4)
- ST8SIA4 (ST8 alpha-N-acetyl-neuraminide alpha-2,8-sialyltransferase 4)
- ALOX15 (arachidonate 15-lipoxygenase)
- HBA2 (hemoglobin subunit alpha 2)
- FPR3 (formyl peptide receptor 3)
- GNAT2 (G protein subunit alpha transducin 2)
- GAPDHS (glyceraldehyde-3-phosphate dehydrogenase, spermatogenic)
- B3GNT9 (UDP-GlcNAc:betaGal beta-1,3-N-acetylglucosaminyltransferase 9)
- CATSPERD (catsper channel auxiliary subunit delta)
- LDHC (lactate dehydrogenase C)
- HAPLN1 (hyaluronan and proteoglycan link protein 1)
- ACRBP (acrosin binding protein)
- GRIN1 (glutamate ionotropic receptor NMDA type subunit 1)
- LCT (lactase)
- CERKL (CERK like autophagy regulator)
- STYXL2 (serine/threonine/tyrosine interacting like 2)
- MDGA1 (MAM domain containing glycosylphosphatidylinositol anchor 1)
- CLEC1A (C-type lectin domain family 1 member A)
- STING1 (stimulator of interferon response cGAMP interactor 1)
- PPP1R14C (protein phosphatase 1 regulatory inhibitor subunit 14C)
- DND1 (DND microRNA-mediated repression inhibitor 1)
- LOXHD1 (lipoxygenase homology PLAT domains 1)
- ANKRD63 (ankyrin repeat domain 63)
- SPATA9 (spermatogenesis associated 9)
- CFAP157 (cilia and flagella associated protein 157)
- DCDC2B (doublecortin domain containing 2B)
- GABRR2 (gamma-aminobutyric acid type A receptor subunit rho2)
- IGFBP3 (insulin like growth factor binding protein 3)
- HSF5 (heat shock transcription factor 5)
- KIAA1614 (KIAA1614)
- DTX4 (deltex E3 ubiquitin ligase 4)
- FHL1 (four and a half LIM domains 1)
- LRBA (LPS responsive beige-like anchor protein)
- CENPX (centromere protein X)
- RIT1 (Ras like without CAAX 1)
- C1orf54 (chromosome 1 open reading frame 54)
- FKTN (fukutin)
- SMUG1 (single-strand-selective monofunctional uracil-DNA glycosylase 1)
- PSMD12 (proteasome 26S subunit, non-ATPase 12)
- CAVIN4 (caveolae associated protein 4)
- RASL11A (RAS like family 11 member A)
- CNTRL (centriolin)
- MYO9B (myosin IXB)
- FAM228B (family with sequence similarity 228 member B)
- ARFGAP1 (ARF GTPase activating protein 1)
- DUSP7 (dual specificity phosphatase 7)
- THAP12 (THAP domain containing 12)
- SPRY2 (sprouty RTK signaling antagonist 2)
- SMTNL1 (smoothelin like 1)
- ANKRD65 (ankyrin repeat domain 65)
- TMEM170A (transmembrane protein 170A)
- TRIM72 (tripartite motif containing 72)
- TEKTIP1 (tektin bundle interacting protein 1)
- H3C1 (H3 clustered histone 1)
- PCDHA5 (protocadherin alpha 5)
- SMIM47 (small integral membrane protein 47)
- QRFPR (pyroglutamylated RFamide peptide receptor)
- RUMY3 (RUMY family member 3)
- PCSK2 (proprotein convertase subtilisin/kexin type 2)
- GJC1 (gap junction protein gamma 1)
- GUCY2D (guanylate cyclase 2D, retinal)
- PARP11 (poly(ADP-ribose) polymerase family member 11)
- CNTN4 (contactin 4)
- BICC1 (BicC family RNA binding protein 1)
- PEX11A (peroxisomal biogenesis factor 11 alpha)
- PLA2G10 (phospholipase A2 group X)
- TERB1 (telomere repeat binding bouquet formation protein 1)
- PNRC1 (proline rich nuclear receptor coactivator 1)
- CEP55 (centrosomal protein 55)
- ZNF135 (zinc finger protein 135)
- HNRNPA0 (heterogeneous nuclear ribonucleoprotein A0)
- TENT5A (terminal nucleotidyltransferase 5A)
- MMP24OS (MMP24 opposite strand)
- HGSNAT (heparan-alpha-glucosaminide N-acetyltransferase)
- ZNF626 (zinc finger protein 626)
- HECA (HECA ribonucleoprotein granule regulator)
- PORCN (porcupine O-acyltransferase)
- PMEL (premelanosome protein)
- FCSK (fucose kinase)
- TMPRSS11E (transmembrane serine protease 11E)
- CER1 (cerberus 1, DAN family BMP antagonist)
- GJB1 (gap junction protein beta 1)
- CD226 (CD226 molecule)
- FARP1 (FERM, ARH/RhoGEF and pleckstrin domain protein 1)
- TM2D3 (TM2 domain containing 3)
- CDS1 (CDP-diacylglycerol synthase 1)
- ATP2B2 (ATPase plasma membrane Ca2+ transporting 2)
- GAB1 (GRB2 associated binding protein 1)
- TSR3 (TSR3 ribosome maturation factor)
- PNCK (pregnancy up-regulated nonubiquitous CaM kinase)
- ZNF180 (zinc finger protein 180)
- ATG9B (autophagy related 9B)
- SLC15A1 (solute carrier family 15 member 1)
- ASPHD2 (aspartate beta-hydroxylase domain containing 2)
- ANKRD46 (ankyrin repeat domain 46)
- JADE1 (jade family PHD finger 1)
- ALDH3A2 (aldehyde dehydrogenase 3 family member A2)
- DDX6 (DEAD-box helicase 6)
- CTDP1 (CTD phosphatase 1)
- RIOK3 (RIO kinase 3)
- OXR1 (oxidation resistance 1)
- ADAM17 (ADAM metallopeptidase domain 17)
- TTBK2 (tau tubulin kinase 2)
- VPS9D1 (VPS9 domain containing 1)
- IRF6 (interferon regulatory factor 6)

Gene set: RB1
retinoblastoma 1. The protein encoded by this gene is a negative regulator of the cell cycle and was the first tumor suppressor gene found. The encoded protein also stabilizes constitutive heterochromatin to maintain the overall chromatin structure. The active, hypophosphorylated form of the protein binds transcription factor E2F1. Defects in this gene are a cause of childhood cancer retinoblastoma (RB), bladder cancer, and osteogenic sarcoma. [provided by RefSeq, Jul 2008] (NCBI Entrez Gene Database, 5925)
